CPC006 MDST8 6H-ingenol 3, 20-dibenzoate-10.0
Homo sapiens, Enrichr library LINCS L1000 Chem Pert

Set type: genes differentially expressed after treatment with a drug or compound
Resource: https://clue.io/

Up-regulated or higher (174):
HNRNPAB FBLN1 ADM B4GALT4 MAPKBP1 AAGAB CACNB1 GLUL CCL5 EPB41L2 CETN2 GTF3C2 GPAA1 ZNF451 MRPL11 CST8 ACTG1 CMC2 EPB41L3 ATXN10 CENPI ADIPOR1 HTR5A BCL10 CHMP1B
UTP14A ALDH3A1 FAM149B1 ARHGEF6 CLN8 HLA-C GABRA3 KIF18B XRCC4 ATP2C1 F11R NOS3 CGREF1 REEP5 FUBP1 ADCYAP1 ATP11A FOXI1 CXCL9 CRYGC CH25H NABP1 ELAVL1 EHMT1 ARHGAP19
CCR9 CCDC22 ARHGDIA CPD BRS3 ADCY2 KCTD5 PTK2B SYNGR3 HCFC2 DAZAP2 ATP1A1 C2orf68 ESR1 EZH2 CNPY2 AQP1 BCLAF1 GNL3LP1 MAU2 CLDN7 ZZEF1 CYB5B FBXW10B COL1A1
AVPR2 BCL6 POLD4 PAX4 EFR3A CCDC15 EPOR LIMCH1 KANSL2 GTSE1 PPIL2 ZZZ3 RUVBL1 TMPRSS11D CEP85 GRN APOB RAP1GAP EDEM3 EIF4E SYK PLS1 EMC7 CTBP2 IL17RC
POLE2 ARHGAP22 CROCCP3 ALG12 CRYGB HDAC6 GNAT3 FOXF1 NUP62 NUSAP1 CFH SGF29 ADH5 EHD1 HNRNPH3 C5 PRKAG2 BDH2 HMX1 BCR BCKDK ASIC2 CA4 AKR1B1 CARMIL1
ARG2 NABP2 ILK HOXB8 ERAP1 DEXI ATP2B1 DHRS7 NPAT CHRNG EN2 GYS1 BLZF1 IL13RA1 GINS4 G6PC2 CD6 IL4R CGGBP1 CDC25B ATXN2L DPP3 BAHCC1 CASKIN2 HERC6
OR2B2 KIF2C ATF7IP CDK13 DENR CEP72 IFNAR1 AZIN1 EIF1AX USP1 KIF5B CHMP6 PTBP2 JPT2 GNAS SIRT3 ATF1 H2BC8 EN1 HNF4G WASHC4 BTNL3 EIF1B HNF4A

Down-regulated or lower (87):
- ACOX1 (acyl-CoA oxidase 1)
- ADO (2-aminoethanethiol dioxygenase)
- AFM (afamin)
- ALOX12 (arachidonate 12-lipoxygenase, 12S type)
- ALOX5AP (arachidonate 5-lipoxygenase activating protein)
- AMD1 (adenosylmethionine decarboxylase 1)
- ANO10 (anoctamin 10)
- AP3S2 (adaptor related protein complex 3 subunit sigma 2)
- APLNR (apelin receptor)
- APLP1 (amyloid beta precursor like protein 1)
- APMAP (adipocyte plasma membrane associated protein)
- ARAP3 (ArfGAP with RhoGAP domain, ankyrin repeat and PH domain 3)
- ARFGAP1 (ARF GTPase activating protein 1)
- ARIH2 (ariadne RBR E3 ubiquitin protein ligase 2)
- AURKA (aurora kinase A)
- AVEN (apoptosis and caspase activation inhibitor)
- BATF (basic leucine zipper ATF-like transcription factor)
- BAX (BCL2 associated X, apoptosis regulator)
- BBIP1 (BBSome interacting protein 1)
- BCL6 (BCL6 transcription repressor)
- BRD3OS (BRD3 opposite strand)
- CALCRL (calcitonin receptor like receptor)
- CD3G (CD3 gamma subunit of T-cell receptor complex)
- CD4 (CD4 molecule)
- CD7 (CD7 molecule)
- CDC14B (cell division cycle 14B)
- CEP135 (centrosomal protein 135)
- CHIC2 (cysteine rich hydrophobic domain 2)
- COLGALT2 (collagen beta(1-O)galactosyltransferase 2)
- CPOX (coproporphyrinogen oxidase)
- CREBBP (CREB binding lysine acetyltransferase)
- CRISP3 (cysteine rich secretory protein 3)
- CRK (CRK proto-oncogene, adaptor protein)
- DDX19A (DEAD-box helicase 19A)
- DEGS1 (delta 4-desaturase, sphingolipid 1)
- DPF2 (double PHD fingers 2)
- DSG2 (desmoglein 2)
- DYRK1B (dual specificity tyrosine phosphorylation regulated kinase 1B)
- EED (embryonic ectoderm development)
- ELAVL1 (ELAV like RNA binding protein 1)
- ELF5 (E74 like ETS transcription factor 5)
- ENPP1 (ectonucleotide pyrophosphatase/phosphodiesterase 1)
- ESR1 (estrogen receptor 1)
- FPGS (folylpolyglutamate synthase)
- FRMPD1 (FERM and PDZ domain containing 1)
- GNAS (GNAS complex locus)
- GNPDA1 (glucosamine-6-phosphate deaminase 1)
- GP9 (glycoprotein IX platelet)
- GRM8 (glutamate metabotropic receptor 8)
- HLA-DRA (major histocompatibility complex, class II, DR alpha)
- HSPH1 (heat shock protein family H (Hsp110) member 1)
- HTR3A (5-hydroxytryptamine receptor 3A)
- HUNK (hormonally up-regulated Neu-associated kinase)
- HUS1 (HUS1 checkpoint clamp component)
- IGHM (immunoglobulin heavy constant mu)
- IKBKE (inhibitor of nuclear factor kappa B kinase subunit epsilon)
- IL16 (interleukin 16)
- INPP5B (inositol polyphosphate-5-phosphatase B)
- IREB2 (iron responsive element binding protein 2)
- ITCH (itchy E3 ubiquitin protein ligase)
- LOC440434
- MARS1 (methionyl-tRNA synthetase 1)
- MELK (maternal embryonic leucine zipper kinase)
- MMP2 (matrix metallopeptidase 2)
- NALF2 (NALCN channel auxiliary factor 2)
- NAXD (NAD(P)HX dehydratase)
- NRSN2 (neurensin 2)
- NRTN (neurturin)
- OXCT1 (3-oxoacid CoA-transferase 1)
- PPP2R5D (protein phosphatase 2 regulatory subunit B'delta)
- PRX (periaxin)
- PTPN6 (protein tyrosine phosphatase non-receptor type 6)
- REEP4 (receptor accessory protein 4)
- RPL39L (ribosomal protein L39 like)
- SNX6 (sorting nexin 6)
- STAT5B (signal transducer and activator of transcription 5B)
- TMEM230 (transmembrane protein 230)
- TP53BP1 (tumor protein p53 binding protein 1)
- TRAM2 (translocation associated membrane protein 2)
- ZC2HC1C (zinc finger C2HC-type containing 1C)
- ZNF783 (zinc finger protein 783)
- ZNHIT2 (zinc finger HIT-type containing 2)
- ZNHIT3 (zinc finger HIT-type containing 3)
- ZNHIT6 (zinc finger HIT-type containing 6)
- ZSWIM1 (zinc finger SWIM-type containing 1)
- ZWINT (ZW10 interacting kinetochore protein)
- ZXDB (zinc finger X-linked duplicated B)
